Organism: Homo sapiens
Source: BioGRID ORCS
Library: CRISPRn targeted library (Ginsburg, 2021) (CRISPRn, knockout, Cas9)
Format: Pool, phenotype screen
Genes scored: 1752
Analysis: MaGeCK
Hit criterion: Score.2 (FDR) < 0.05 OR Score.4 (FDR) < 0.05
Study: Emmer BT (2021), PMID 33513160

Hits (58):
- SCAP (SREBF chaperone): MAGeCK neg score 1.17e-30
- LDLR (low density lipoprotein receptor): MAGeCK neg score 1.45e-23
- MBTPS1 (membrane bound transcription factor peptidase, site 1): MAGeCK neg score 4.24e-22
- MBTPS2 (membrane bound transcription factor peptidase, site 2): MAGeCK neg score 2.49e-17
- DPAGT1 (dolichyl-phosphate N-acetylglucosaminephosphotransferase 1): MAGeCK neg score 5.11e-16
- DYRK1A (dual specificity tyrosine phosphorylation regulated kinase 1A): MAGeCK neg score 1.76e-13
- SLC35B2 (solute carrier family 35 member B2): MAGeCK neg score 1.01e-11
- RACK1 (receptor for activated C kinase 1): MAGeCK neg score 3.1e-11
- MIR6886 (microRNA 6886): MAGeCK neg score 6.39e-11
- ALG2 (ALG2 alpha-1,3/1,6-mannosyltransferase): MAGeCK neg score 2.29e-10
- POLR3H (RNA polymerase III subunit H): MAGeCK neg score 5.3e-10
- ARFRP1 (ARF related protein 1): MAGeCK neg score 1.71e-09
- TRAPPC1 (trafficking protein particle complex subunit 1): MAGeCK neg score 2.14e-09
- CHD7 (chromodomain helicase DNA binding protein 7): MAGeCK neg score 3.99e-09
- ATP6AP2 (ATPase H+ transporting accessory protein 2): MAGeCK neg score 2.09e-08
- SYS1 (SYS1 golgi trafficking protein): MAGeCK neg score 5.33e-08
- ALG14 (ALG14 UDP-N-acetylglucosaminyltransferase subunit): MAGeCK neg score 5.79e-08
- SREBF2 (sterol regulatory element binding transcription factor 2): MAGeCK neg score 1.35e-07
- SEC61B (SEC61 translocon subunit beta): MAGeCK neg score 3.42e-07
- ATXN7L3 (ataxin 7 like 3): MAGeCK neg score 3.88e-07
- EXOC3 (exocyst complex component 3): MAGeCK neg score 4.12e-07
- HNF4A (hepatocyte nuclear factor 4 alpha): MAGeCK neg score 4.35e-07
- CTNNBIP1 (catenin beta interacting protein 1): MAGeCK neg score 5.82e-07
- ELP3 (elongator acetyltransferase complex subunit 3): MAGeCK neg score 9.99e-07
- GPN2 (GPN-loop GTPase 2): MAGeCK neg score 1.44e-06
- GMPPB (GDP-mannose pyrophosphorylase B): MAGeCK neg score 1.56e-06
- AP2M1 (adaptor related protein complex 2 subunit mu 1): MAGeCK neg score 1.58e-06
- HYOU1 (hypoxia up-regulated 1): MAGeCK neg score 3.51e-06
- EXOC4 (exocyst complex component 4): MAGeCK neg score 3.77e-06
- FNDC3B (fibronectin type III domain containing 3B): MAGeCK neg score 4.84e-06
- GET1 (guided entry of tail-anchored proteins factor 1): MAGeCK neg score 5.57e-06
- MESD (mesoderm development LRP chaperone): MAGeCK neg score 6.19e-06
- TSLIG1 (tRNA splicing ligase complex subunit 1): MAGeCK neg score 1e-05
- GET4 (guided entry of tail-anchored proteins factor 4): MAGeCK neg score 1.26e-05
- GFER (growth factor, augmenter of liver regeneration): MAGeCK neg score 1.26e-05
- VHL (von Hippel-Lindau tumor suppressor): MAGeCK neg score 1.38e-05
- EMC6 (ER membrane protein complex subunit 6): MAGeCK neg score 1.41e-05
- KTI12 (KTI12 chromatin associated homolog): MAGeCK neg score 1.46e-05
- ELP5 (elongator acetyltransferase complex subunit 5): MAGeCK neg score 1.48e-05
- UXT (ubiquitously expressed prefoldin like chaperone): MAGeCK neg score 1.57e-05
- VMA22 (vacuolar ATPase assembly factor VMA22): MAGeCK neg score 2.32e-05
- CASTOR3P (CASTOR family member 3, pseudogene): MAGeCK neg score 2.82e-05
- SRP19 (signal recognition particle 19): MAGeCK neg score 3.65e-05
- RIC1 (RIC1 partner of RAB6A GEF complex): MAGeCK neg score 4.16e-05
- VPS51 (VPS51 subunit of GARP complex): MAGeCK neg score 5.55e-05
- VMA12 (vacuolar ATPase assembly factor VMA12): MAGeCK neg score 5.95e-05
- POLR3C (RNA polymerase III subunit C): MAGeCK neg score 7.28e-05
- PRMT1 (protein arginine methyltransferase 1): MAGeCK neg score 7.53e-05
- RAB10 (RAB10, member RAS oncogene family): MAGeCK neg score 7.74e-05
- INTS12 (integrator complex subunit 12): MAGeCK neg score 0.000102
- PAM16 (presequence translocase associated motor 16): MAGeCK neg score 0.000104
- RABIF (RAB interacting factor): MAGeCK neg score 0.000176
- FDX2 (ferredoxin 2): MAGeCK neg score 0.000181
- LSS (lanosterol synthase): MAGeCK neg score 0.981
- STRAP (serine/threonine kinase receptor associated protein): MAGeCK neg score 0.997
- UPF1 (UPF1 RNA helicase and ATPase): MAGeCK neg score 0.998
- KAT7 (lysine acetyltransferase 7): MAGeCK neg score 1
- MYLIP (myosin regulatory light chain interacting protein): MAGeCK neg score 1

Screen: Regulation of LDL uptake in Hep 3B2.1-7, lipoprotein-depleted culture conditions
KO of genes with significant negative score cause decreased LDL accumulation, KO of genes with a significant positive score cause increased LDL accumulation in LDL depleted culture conditions
Cells: Hep 3B2.1-7 (Hepatoma Cell Line)
Setup: Timecourse, 14 Days, lipoprotein-depleted culture conditions
Phenotype: protein/peptide accumulation
